Organism: Homo sapiens
Source: Enrichr library LINCS L1000 Chem Pert
Set type: genes differentially expressed after treatment with a drug or compound
Resource: https://clue.io/

Up-regulated or higher (35):
EXOSC4 TWIST1 ANK3 FAP COL6A1 FKBP5 CES1 HPGD LAMB1 SERPINA1 PMM2 HLA-DQA1 ASPN CLEC11A CPVL CPSF1 MSX1 RAMP1 TUSC3 GRINA FAS IL1R1 CXCL9 ARF3 MOK
GPAA1 IL1R2 LRRC17 VDAC1 RGS4 MMP11 XIST CFI STC1 TMT1A

Down-regulated or lower (36):
- MCAM (melanoma cell adhesion molecule)
- TNFSF10 (TNF superfamily member 10)
- PMP2 (peripheral myelin protein 2)
- IQGAP1 (IQ motif containing GTPase activating protein 1)
- DCLK1 (doublecortin like kinase 1)
- GALNT7 (polypeptide N-acetylgalactosaminyltransferase 7)
- TENT5A (terminal nucleotidyltransferase 5A)
- VLDLR (very low density lipoprotein receptor)
- SORL1 (sortilin related receptor 1)
- MALL (mal, T cell differentiation protein like)
- EPAS1 (endothelial PAS domain protein 1)
- GATA3 (GATA binding protein 3)
- SOX9 (SRY-box transcription factor 9)
- SERPINE2 (serpin family E member 2)
- CHGB (chromogranin B)
- S100B (S100 calcium binding protein B)
- NEFH (neurofilament heavy chain)
- SCRG1 (stimulator of chondrogenesis 1)
- ABCG2 (ATP binding cassette subfamily G member 2 (JR blood group))
- NR2F1 (nuclear receptor subfamily 2 group F member 1)
- DNAJC6 (DnaJ heat shock protein family (Hsp40) member C6)
- TNFRSF21 (TNF receptor superfamily member 21)
- STAP1 (signal transducing adaptor family member 1)
- ITGB4 (integrin subunit beta 4)
- DLK1 (delta like non-canonical Notch ligand 1)
- SERPINB9 (serpin family B member 9)
- S100P (S100 calcium binding protein P)
- TOX3 (TOX high mobility group box family member 3)
- PIP (prolactin induced protein)
- AZGP1 (alpha-2-glycoprotein 1, zinc-binding)
- CXCR4 (C-X-C motif chemokine receptor 4)
- CD24 (CD24 molecule)
- SRPX (sushi repeat containing protein X-linked)
- PRKACB (protein kinase cAMP-activated catalytic subunit beta)
- AKR1C1 (aldo-keto reductase family 1 member C1)
- KLK6 (kallikrein related peptidase 6)

Gene list: LJP008 HA1E 24H-RG-108-0.37
